Organism: Homo sapiens
Source: Enrichr library LINCS L1000 Chem Pert
Set type: genes differentially expressed after treatment with a drug or compound
Resource: https://clue.io/

Up-regulated or higher (44):
ABCA5, ABCA6, ABL1, AMDHD2, APBB2, APEH, ARFIP1, ARID5B, ATP11B, ATP2C1, ATXN2L, BTN2A2, CAPN10, CAV1, CCDC144A, CCR1, CDK5R1, CHRNA9, CLCNKB, DDIT4, DEXI, DIAPH1, DIMT1, EHD2, EPS15,
ERG28, GPD2, GPR161, ICAM1, IL16, ITPR1, KRT19P2, LAMC3, MAOB, MARS1, PCGF2, PPARG, PTK2B, PTPN12, QKI, SIRT3, SORBS3, TRAPPC6A, USP14

Down-regulated or lower (36):
- ACTB (actin beta)
- AKT1 (AKT serine/threonine kinase 1)
- APRT (adenine phosphoribosyltransferase)
- AURKA (aurora kinase A)
- B4GALT7 (beta-1,4-galactosyltransferase 7)
- BMP2K (BMP2 inducible kinase)
- BRCA2 (BRCA2 DNA repair associated)
- BRD4 (bromodomain containing 4)
- BTF3 (basic transcription factor 3)
- C19orf53 (chromosome 19 open reading frame 53)
- CDKN2D (cyclin dependent kinase inhibitor 2D)
- CRK (CRK proto-oncogene, adaptor protein)
- CTNNA1 (catenin alpha 1)
- CYP3A43 (cytochrome P450 family 3 subfamily A member 43)
- DDX19A (DEAD-box helicase 19A)
- ELK1 (ETS transcription factor ELK1)
- FBP2 (fructose-bisphosphatase 2)
- GABRR2 (gamma-aminobutyric acid type A receptor subunit rho2)
- GGA1 (golgi associated, gamma adaptin ear containing, ARF binding protein 1)
- GGCX (gamma-glutamyl carboxylase)
- GYG2 (glycogenin 2)
- GYS1 (glycogen synthase 1)
- ITCH (itchy E3 ubiquitin protein ligase)
- LINC01565 (long independently transcribed non-coding RNA 1565)
- NUS1P3 (NUS1 pseudogene 3)
- PLEKHH3 (pleckstrin homology, MyTH4 and FERM domain containing H3)
- PSMG1 (proteasome assembly chaperone 1)
- PTPRF (protein tyrosine phosphatase receptor type F)
- RECK (reversion inducing cysteine rich protein with kazal motifs)
- SMNDC1 (survival motor neuron domain containing 1)
- SPTAN1 (spectrin alpha, non-erythrocytic 1)
- TALDO1 (transaldolase 1)
- TP53BP1 (tumor protein p53 binding protein 1)
- YRDC (yrdC N6-threonylcarbamoyltransferase domain containing)
- ZKSCAN5 (zinc finger with KRAB and SCAN domains 5)
- ZNF148 (zinc finger protein 148)

Gene set: CPC011 VCAP 6H-moclobemide-10.0
